Organism: Homo sapiens
Source: Harmonizome dataset Tahoe Therapeutics Tahoe 100M Perturbation Atlas
Set type: drug perturbation
Association: gene-drug perturbation associations by differential expression of gene following drug perturbation
Measurement: gene expression by RNA-seq

Increased expression (100):
HSP90AA1, FTH1, SLC12A2, KRT18, MUC6, LDHA, CALM1, ALCAM, MUC5AC, SOX9, TPI1, PFN1, FAT1, SERPINB1, PELI1, MT2A, GSTP1, MLEC, PTBP3, HSP90AB1, RPL18, CEMIP, CEACAM5, MUC17, FTL,
SON, NFAT5, TUBA1B, FOXP1, ITGA6, EIF4G2, KRT19, CBX3, CADPS, HMGA1, LGR4, RPS12, PERP, MT1E, RPLP0, SERBP1, RPS2, HMGB2, SRRM1, KCNK1, ZFP36L2, LMO7, KDELR1, CLCN3, PTPRR,
ITGA2, YWHAZ, ABHD2, MYC, S100A6, PPP3CA, USP6NL, TUBB4B, TPM3, MUC5B, GAREM1, ENO1, ARL6IP1, TAGLN2, TNS4, RPL17-C18orf32, SERINC5, KLK10, PRKDC, SRSF11, PRDX1, SPTBN1, TOP2A, TXN2, ABHD17C,
EIF4G3, CLDN7, RPL21, RRM2, SMC4, NEDD9, CLIC1, FANCI, RPS7, ZFP36L1, RPL7, INPP4B, PA2G4, BZW1, CTNNB1, PPP1R9A, MGST1, COXFA4, SLC25A5, UACA, KLF6, SRP14, RPL35, DENND4C, DPY19L1

Decreased expression (100):
HSP90B1, HSPA5, TPT1, VCL, GAPDH, RPL35A, CD55, AHNAK, ACTG1, RPS6, RPL34, RPS27A, UBC, PTMA, AGR2, PIGR, FLNB, IER3, SLC7A11, GFPT1, RPS29, MYO1E, FBXO11, EXT1, GOLGA4,
AGAP1, RPS23, NDRG1, PABPC1, IARS1, TPM4, HERPUD1, CALR, RPS24, CANX, ANKRD11, CTNNA1, GPHN, MDM2, GMDS, SEC31A, MYH9, P4HB, GBE1, RPL23, BTBD9, NPSR1, ONECUT3, RPS11, RPLP1,
RAB1A, GRB10, PDIA4, TFF3, HSPA9, ANTXR2, RPL38, RPL31, GLG1, SETD5, RBM39, S100A10, ZFAND3, EIF1, RAP1B, USP53, DNAJC3, RPS8, GNB1, KDM3A, CUX1, ANKRD10, ITGB1, MBNL2, HM13,
PALLD, ACTN4, MYH14, ZSWIM6, TAS2R14, EIF4A2, RPL37A, ATXN1, PPIB, BTG1, INTS6, FNDC3B, TUFT1, ATP2A2, HNRNPH1, GPRC5A, RBPJ, RPLP2, PDLIM5, RPS25, FDPS, SEC24D, KDM4B, PPP2R5C, SEL1L

Gene list: Trifluridine_LS 180
Trifluridine perturbation in LS 180 cell line (Tahoe Therapeutics)
